# CB-52-IL46_10uM

Organism: Homo sapiens
Source: Harmonizome dataset NIBR DRUG-seq U2OS MoA Box Gene Expression Profiles
Set type: drug perturbation
Association: gene-drug perturbation associations by differential expression of gene following drug perturbation
Measurement: gene expression by RNA-seq

Dose=10uM, 6-(4-Chloro-benzenesulfonylamino)-5-pyridin-3-yl-hexanoic acid; hydrochloride;0.5hydrate (Novartis, 10091337)

Increased expression (17):
BUD31 RPS14 MYL12B RPS27 ROMO1 RPL37A GSTP1 RPS15 RPL38 RPL35A RPLP2 RPL18A RPL41 RPLP1 CCT7 UQCR11 FAU

Decreased expression (1):
- ZNF740 (zinc finger protein 740)

Link: https://pubchem.ncbi.nlm.nih.gov/compound/10091337
